# ANKRD27

Organism: Homo sapiens
Source: Harmonizome dataset LINCS L1000 CMAP CRISPR Knockout Consensus Signatures
Set type: gene perturbation
Association: gene-gene associations by differential expression of gene A following perturbation of gene B
Measurement: gene expression by L1000 assay

ankyrin repeat domain 27 (VPS9 domain).  (NCBI Entrez Gene Database, 84079)

Increased expression (250):
KRT19, MX1, TM4SF1, IFIT1, MAP7, IFI44L, TFRC, EPCAM, COMP, GPRC5A, CADM1, IFI27, CEACAM6, CCN2, GREM1, EGR1, KRT7, TGFBI, COL14A1, COL11A1, ATF3, HK2, SSBP2, RSAD2, CHI3L1,
IFI6, SLC38A1, HSPA1A, STK26, GPNMB, INHBA, PERP, TSPAN13, SFRP4, NEAT1, GALNT3, CCNA2, DSP, TPD52L1, PALLD, PLAAT3, ISG15, IFI44, VTCN1, ASPN, AMDHD2, DYNLL1, FABP4, MGP, VLDLR,
PDZRN3, NEBL, S100P, GADD45A, H2AZ2, SPINT2, AUTS2, CXCL11, FNDC3B, SERINC5, MET, SERPING1, CD55, GNAS, ADO, ISG20, STAT1, LUM, SKIC2, RAP1GAP2, PARP12, ASAP2, SLCO4A1, IGFBP5, PROM1,
MMP3, MAB21L2, S100A8, HSPA6, CD9, CXCL10, CTSZ, AMIGO2, MXRA5, LTBP2, ASNS, SERPINA5, RRAGD, MYO6, PHACTR2, HTRA1, FBLN1, CXCL14, TACSTD2, SH3BP4, C3, MYC, GEM, RHOBTB3, DCN,
COBLL1, PDGFRA, EMP1, PAPSS1, ADIRF, APLP2, TAP1, RGS5, IRS1, ATP1B3, HMGN3, ACKR3, SOX9, COL10A1, H2AC6, DNAJC6, EPB41L4B, ESRP1, SLC35D1, RCAN1, STC1, CHST15, CLIC5, UCHL3, LGR5,
ANXA3, SLC20A1, PLAU, GATA6, LRRC15, SGCE, BEX4, DDX60, OAS2, TNS3, CTSK, LIMCH1, CRISPLD2, RBM34, PGGHG, GLUL, EPHA2, FBLN2, ZBED2, PIEZO1, OLFM4, MARCHF6, LRRC1, EFHD1, UBE2L6,
LAMC2, COL15A1, HERC6, COL16A1, DOCK9, ELN, SLC7A5, FNDC3A, HSPH1, STAM, SMARCA2, PHF11, C3orf52, EIF4G1, HSP90AA1, TRPS1, CCL2, WARS1, GNG11, SH3YL1, CCNB1, IFIH1, LXN, FMOD, RHOD,
SORBS2, ZMIZ1, CHIC2, PDXK, NDRG1, TIMP3, TULP4, CCL8, SLC31A2, REG1A, SLIT1, EMP2, TASOR2, CHKA, ADI1, KRT8, CDKN1A, BICC1, C1R, MMP7, HPCAL1, SLC27A6, PKP2, DUSP5, CFB,
OMD, WTAP, VGLL4, ABLIM1, TACC2, TXNRD1, SAMD9, EGFL6, S100A14, XAF1, SIK1, ATP6V1C1, STAP2, ST14, DACT1, TES, AEBP1, IL6, GDF15, TPBG, IDO1, JUP, JCHAIN, PNN, UCP2,
AGAP1, MORC4, SERINC1, STX7, FXYD3, ASS1, ENPP4, GRN, DNAJC1, UFM1, SPP1, MFAP5, PRSS8, SLC39A14, RAB25, CFI, RGS13, C1S, FBLN5, CALR, CMAHP, RIGI, CLIC3, ELF5, ENPP1

Decreased expression (249):
HPGD, TUBB2A, BCHE, GYPC, LSM5, HAL, RFC2, CHP1, SMARCD2, ARG1, RPL36, ATP5MC2, CTSG, NTS, MRPS16, TNNT1, LARS1, HSPB1, ACAT2, KRT1, RPS5, DCXR, POLR2L, ETFB, CRK,
YWHAB, METRN, EDF1, RNF167, KRT2, SRC, TRAPPC3, HOXB2, CLEC11A, EMX2, OGFOD1, RSL1D1, MZT2A, IMPDH2, RBM3, SNCA, MRPL23, HLA-F-AS1, MARCKS, DEFB1, SRGN, CA12, UQCR10, PPID, PHACTR4,
ATP5PD, CST3, ZNF721, NME4, PLIN3, NFKBIE, LAMTOR2, ANXA6, RPS17, HSDL2, C1orf54, MRPL40, TYR, NRGN, NDRG3, ATP8B1, EIF3I, EDNRB, NSG1, LORICRIN, SUCLG2, SELENOP, LGALS1, COL3A1, DDT,
PRKCB, LSM7, BPHL, GUSBP3, NES, CST7, ZNF91, NUSAP1, DDB2, KIF3B, SNRPD2, MBOAT7, RPS4Y1, NQO2, NDUFA3, LIG1, PITX3, PRPF4, OAZ2, KLK8, MAGT1, UBB, PRKACB, RAD23B, ZNF430,
NEFH, ALDH9A1, HP, ADGRG2, C9, ADGRA2, STEAP1, NDN, ADGRE1, PRMT1, BCL11A, LAPTM4B, F13A1, SIRT3, BASP1, CDSN, COL1A2, ALG8, SLC6A8, GFUS, F2R, SEMA4C, PRSS21, AK4, ARFIP2,
NDUFA6, GSTP1, CCNF, SLC25A6, CCK, TYRP1, UQCRH, GOLM1, PPIE, B3GNT1, NDUFB1, SNRPF, SLC16A1, KLK3, OLFM1, SEC61G, ZNF160, COX7B, HAUS4, LCE2B, SNRPE, RRM1, KAT7, LYVE1, PMEL,
ELANE, PSMB6, STAT3, ADD3, ZNF589, ENC1, PDE4D, ADSL, ATP5F1D, PLP1, ADCY2, ZNF264, ATP5MJ, PHACTR1, SALL2, LTF, SCAND1, UQCR11, DNPH1, UBE2G2, EIF3L, F8, RAB13, CPS1, CYP2C18,
C1orf115, CAPZB, COA3, ACACA, IFITM2, NAT1, PIN1, CA14, RAB27A, LAGE3, WT1, NME6, PFDN5, CTDSPL, AKR7A2, MRPL17, RPL26, RBX1, GTF2H3, LDB3, PNPLA3, TAL1, NUCKS1, HAUS2, APOC1,
NPIPB3, SKAP1, TRIM28, ACP3, DEGS1, RAB3B, TXN2, TPGS2, RETREG3, AKR1B1, NIPSNAP1, PRAF2, STUB1, SRR, PCYOX1L, ESR1, LMNB1, ILK, IFT46, CGA, PIP, MED6, ARL4A, RNF39, AQP9,
TUBA1A, HSD17B10, TPRKB, NDUFS7, BLVRB, DCAF7, UBE2M, KIF5C, ERGIC3, RNASE2, MRPL12, RAPSN, TNFAIP8, ALDOC, DSC1, RBM8A, TOMM22, PRKCQ, LST1, IGFBP2, KRT10, AP1S2, ZNF665, UBE2C

Link: https://ncbi.nlm.nih.gov/gene/84079
